Organism: Homo sapiens
Source: Harmonizome dataset DeepCoverMOA Drug Mechanisms of Action
Set type: drug perturbation
Association: gene-small molecule associations by differential expression of gene following small molecule perturbation
Measurement: protein expression by mass spectrometry

High expression (100):
DNAH1 ANKRD24 C7 PTPRB NR1D2 KMT2B MYPOP OMA1 GALNT5 F2RL1 BBS9 TTLL4 VCF1 RUNDC1 DTNB DOP1A PTPN21 MLLT1 FBXL3 EEIG1 CDK18 MISO1 CLCN3 ATXN1 USP48
ZNF766 CLASP1 ZBED5 CCDC57 ITGB1BP1 PNKD APLF TRIM8 FIG4 XBP1 APBA3 FAM185A KITLG ARHGEF3 ACTBL2 ERAP1 LYSMD1 MIER3 ZNF776 TPGS2 LRRC7 CPEB2 ATE1 NOP10 PPHLN1
LAMA5 DST NRM RBM48 DUOX1 ATP9A CCDC77 ITM2C ZNF226 ANKRD26 PAIP2 ZFP90 CAMTA2 DUSP6 PRR3 PABIR1 SNRNP35 YPEL5 RELCH PWWP3A CBLL1 NEK4 UROS SPATA33 ZFP64
RNF141 PTBP2 ABCB1 GATA6 ZFPM1 SLC29A1 MID2 DPY19L2 TRIM7 TMEM64 MAPK14 RBM42 ZKSCAN4 PKD2 SATB2 ID1 INVS ZNF428 USP43 C2orf42 CINP MRPS18C SETD5 PAFAH1B2 B2M

Low expression (100):
PPP2R3C, PLPP3, ZFP37, AGFG2, ZC3H12A, MKRN3, XRCC5, LMBRD1, ZNF611, DCAF10, RNF170, METTL6, CREG1, CEP68, MYL9, MED8, SUCO, DXO, MARK4, ZBTB43, JPT1, ZBED6, AFF3, FBRSL1, SIAE,
FGFR4, TM7SF2, GRHL1, MAPK7, EIF2B4, AEN, DDA1, SC5D, ZNF503, PIGO, ARRDC1, TRERF1, GMCL2, EEIG2, POLR1D, TMEM183BP, LYST, ZNF367, PLEKHO2, TCEA2, PLEKHA2, DNPEP, KCTD2, SMAD1, BLOC1S3,
ZNF337, PDE3B, NECTIN1, OASL, ABHD3, TIMM17B, PPP1R2B, HIPK1, CENPH, PKHD1L1, CIC, LINS1, REEP1, NCOR1, SEMA4B, ZNF101, ZNF57, LRFN3, ZDHHC8, EPHA4, RASSF5, MIB2, SLC26A6, ARHGAP23, PPP4R4,
INPP5E, TSPAN15, LRRC28, SON, TEAD1, SLC35A4, TIMM13, ZNF639, GOLT1B, SERPINE1, CYP2U1, CCT6B, BBS2, RAB6B, SFR1, ENTPD2, GVINP1, PHAF1, UBE2Q2, CTDSP1, DYNLT3, ZNF317, ALKBH5, FXR1, DAP

Set: I3C
Link: https://pubchem.ncbi.nlm.nih.gov/compound/3712
